# CRCGN014_HEPG2_3H:P06

Organism: Homo sapiens
Source: Harmonizome dataset Carcinogenome Chemical Perturbation Carcinogenicity Signatures
Set type: small molecule perturbation
Association: gene-small molecule perturbation associations by differential expression of gene following small molecule perturbation
Measurement: gene expression by L1000 assay

isobutyraldehyde 40.8 um perturbation at 3 h in HEPG2 (Carcinogenome)

Increased expression (224):
NUDT9, NT5DC2, ADRB2, HERC6, MYLK, NNT, NOTCH1, PRKCH, MLLT11, SLC27A3, STK10, BNIP3, PPARG, E2F2, EPHA3, KCNK1, UBQLN2, CLPX, GPATCH8, RPS6KA1, ZNF518A, ADAM10, PLCB3, CPSF4, MAP7,
PPIC, PGAM4, EZH2, NENF, MELK, MEST, SYNGAP1, GALE, CYCS, SMARCD2, CA3, ELP5, FAM120C, CASC3, TIAM1, TBX4, DNAJB2, TNNI2, RFNG, HMG20B, JPH2, TMEM80, FIS1, CCDC86, MRPS2,
COX6A2, KLHL9, TNNT3, CREB1, PHKB, CSHL1, MYO1F, PRM2, MAP3K4, PPM1D, PHKA1, MAPKAP1, CCP110, ATP2A1, KIFC3, SECISBP2, NFIL3, DES, IL2RB, SRC, ARPP19, COG2, SCARB1, HYAL4, MYL2,
S1PR5, ZNF571, MACROH2A2, UBE3C, CCNT2, TMEM267, CD320, CRTAM, GNA15, TIMM44, MICAL3, PCBD1, SLC49A3, SFTPB, CHRDL1, SETBP1, GFOD1, MPIG6B, H2AB2, TBP, TRAPPC3, GNAT3, DAPK1, PKN1, KLHL41,
GNRH1, CYP11A1, ZBTB18, KMT5B, MYH7, GZMH, DUSP14, MYL11, LFNG, CKM, UBXN6, TRAPPC11, MBNL3, GMEB1, PIWIL2, CDC34, TSPAN6, YARS1, GH1, HELZ, ANKRD10, MTERF3, CYTH3, ZNF26, GDPD5,
GPC4, BCL2L10, MYH6, DUSP13A, PRKAB2, TOX3, CALCA, SEMA7A, ARL14, CD160, HAPSTR1, MRPL12, HSPB6, PRKCD, FARP2, PYCR1, ZAP70, TNNC2, STX11, VCX3A, APOBEC2, THAP12, PLEKHO2, SLC25A4, CACNG1,
CASQ2, PPP1R12B, TGFB3, FEM1B, ABCA8, MYOZ1, ELOA, MECR, MYH2, BOLA1, MINDY2, BSG, KCNMB1, MYL1, BLZF1, TMED10, ZNF263, HPGD, RCOR1, PRDM1, ACTA1, TBX21, PNKP, CATSPERG, CHERP,
KDELR2, NTN3, CSH2, RBMXL2, TLX1, TXNIP, ZNF443, PAXIP1, MAGED1, CYP19A1, STK11, ARHGAP19, P2RY6, RPS6KB1, GAPDHS, TFE3, TPM3, COPB2, COL21A1, CMTR1, WDR18, IRGC, GALK1, TREX2, VLDLR,
SHB, ITGB1BP2, CCDC70, TSSK2, KAT5, GABRR1, TMEM260, PYGM, S100PBP, KCNV2, MYBPC1, FCN1, APBA3, ATP1B1, KLRD1, ZNF426, NAT10, LGALSL, ABCF1, TBX19, CA14, OLAH, CSRP3, RAB3B

Decreased expression (87):
OXA1L, IARS2, IDH1, SCAND1, TSEN2, LDHD, ST6GALNAC2, CCNH, DNAJC15, PCNA, LSM5, CAB39, GNAS, ATP6V0B, PSMG1, PRCP, ATP6V1H, CCNB1, MTFR1, SLC35F2, HYOU1, CDKN1B, CRYZ, DNTTIP2, EAPP,
NR2F6, FAIM, RFC2, NUP93, LSM6, XPNPEP1, DYNLT3, ACAA1, CIB1, PRPF4, HOXC4, TBPL1, FOS, SDHB, THAP11, PGLS, RTCA, VAT1, ZW10, MOK, ZZZ3, HACD3, SQOR, HAT1, QARS1,
OCEL1, PPP2R3C, LAGE3, MT1F, MAT2A, CEMIP, KIFBP, NSG2, SGK1, CCT6B, PCNP, CEBPD, ANXA7, PDE4B, CNN2, UCP2, LMO2, DNMT3A, HYI, NDUFV2, CCNC, DHX35, NDUFA9, TM9SF2, EVI2A,
CHMP6, DDX27, ASCC1, EBNA1BP2, PPOX, SS18L2, ZFAND1, PTPN1, RWDD2B, MT1X, BLMH, CGRRF1
